# CPC014 PC3 6H-BRD-U25771771-10.0

Organism: Homo sapiens
Source: Enrichr library LINCS L1000 Chem Pert
Set type: genes differentially expressed after treatment with a drug or compound
Resource: https://clue.io/

Up-regulated or higher (80):
LAPTM4A, ZNHIT1, PRDM2, PLEKHH3, NNT, L1CAM, GUF1, ANKMY1, ABR, COL4A3, KHDRBS1, PRAMEF12, HLA-DRA, PRDM10, ZNF84, ADAM17, TRIM13, ITGB5, ZRSR2, AAK1, APOOL, ZNRF4, ZSCAN16, ZNF93, POLR1HASP,
USP15, PLXNB2, NR4A2, STUM, ZNF329, IGHM, EPS8L1, ZPBP, ZNF839, P2RX5, NHLRC2, ZNF83, ARHGAP12, ATXN2L, PRCP, ATP2A3, NOTCH1, PROM1, HTR5A, C2CD5, PKLR, NEU2, IDUA, EDA, ZP2,
BAG3, PWP1, PRDM4, TG, C11orf71, KCNJ5, ADH5, PTMA, ACOX1, DCAF11, KDM6A, PPP1R7, ACAA2, ZYX, ZZEF1, CAPN10, ZSCAN12, PRAMEF11, TJAP1, PRDM16, APOE, PTK2B, TBC1D1, CEP76, DKFZP434A062,
MLF1, NCAPD2, MPZL1, IQCH, ZNF451

Down-regulated or lower (45):
BCAT1 ABCA6 CHD3 C2 ACSBG1 CD84 FAM13A CCN2 CDK1 EIF2B3 GYG2 COBLL1 BAD AKR1C1 ABCA1 PTPRK EED TSPAN4 OXCT1 DSP PPP2R5D RXYLT1 UTP25 FKBP4 CLDN7
FXYD5 HOXA10 ARL4C ASMT ABCA5 ADGRE5 CPS1-IT1 CPNE6 HADHB BEX4 NPC1 ACVR1B DEPDC5 EHMT1 EGFR EIF4E2 IFNA2 ELK4 AURKA EP300
